A549 JQ1 10NM 24H
Homo sapiens, Enrichr library Sciplex Drug Perturbation Signatures 2025

Set type: genes differentially expressed after treatment with a drug or compound
Resource: https://jaspar.elixir.no/

Up-regulated or higher (500):
ABCG2, ABL1, ABL2, ACOT9, ACTN1, ACTN4, ACTR2, ADAM9, ADPGK, AFF4, AFTPH, AGFG1, AGPS, AHI1, AHNAK2, AIDA, AKR1B10, AKR1C1, AKR1C3, ALDH1A1, ALG13, ANKRD11, ANKS3, ANP32A, ANXA1,
ANXA2, APBB2, APTX, ARHGAP18, ARHGAP24, ARIH1, ASCC1, ASPM, ASTN2, ATP11C, ATP1B1, ATP5F1B, B4GALT1, B9D1, BICD1, BLTP1, BMPR2, BMS1, BPTF, BRAF, BRD4, BRI3BP, BSG, C5, CADM1,
CALR, CAND1, CANX, CASK, CASP8AP2, CBFA2T2, CBFB, CBL, CBX5, CCDC80, CCDC86, CCND3, CCT5, CD151, CD44, CDC50A, CDK17, CELF1, CEMIP2, CENPE, CEP128, CHCHD3, CHD4, CHKA, CHLSN,
CHN1, CHORDC1, CHST11, CLPTM1, CMIP, COP1, COPB1, COX8A, CPPED1, CRTAP, CSGALNACT1, CSNK1A1, CSNK1G3, CST3, CTNNAL1, CTNNB1, CTSB, CUEDC1, CUTC, CYB5R4, CYP24A1, DCAF6, DCBLD2, DCLK2, DDRGK1,
DDX56, DEAF1, DEPDC5, DHDDS, DNAJC11, DNM2, DOCK7, DPYSL2, DSG2, DST, DYNC1LI2, ECT2, EDF1, EEF1D, EFNA5, EGFL7, EGFR, EIF1, EIF3A, EIF3E, EIF3I, EIF3K, EIF4A1, EIF4B, EIF4G2,
EIF5, EIF6, ELF3, ELOF1, ENOSF1, ENOX2, EPB41L5, EPHA2, EPHB4, EPHX1, EPRS1, EXOC4, FAF2, FAM177A1, FANCC, FASTKD1, FBXO31, FIGN, FKBP10, FLNA, FLNB, FOCAD, FRK, FRYL, FSTL3,
FTL, GABRB3, GALK2, GAPDH, GAREM1, GART, GATAD2A, GDI2, GDNF, GEMIN5, GGNBP2, GNA11, GNB5, GNPDA1, GON4L, GPAT3, GPRC5A, GPS1, GPS2, GPX2, GRAMD1B, GSR, GSTP1, GTF2I, H1-3,
H2AC6, H3-3B, H4C3, HACD3, HADHA, HAT1, HDAC1, HMGA1, HMGN1, HNRNPU, HP1BP3, HSF1, HSP90AA1, HUWE1, IDE, IDI1, IGF1R, IGF2BP1, IGF2BP3, IL18, ILF3, IMMP1L, INTS1, INTS6, INTS7,
IP6K1, IPO7, IQGAP2, ITFG1, ITM2B, ITM2C, JAK1, JMJD1C, KAT6A, KCTD1, KCTD13, KDELR1, KIAA0232, KIF13A, KIF20B, KIFC3, KLHL20, KNTC1, KRT18, KRT7, KRT8, LAMP2, LARP1, LBR, LDLR,
LEMD2, LEPROTL1, LGALS3BP, LIMD1, LMAN2, LNPEP, LOC112694756, LSM14A, LUC7L3, LXN, LYPLA1, MAP1B, MAP3K20, MAP3K7, MAPK14, MARCHF5, MARCHF7, MBOAT2, MBTPS1, MCM3, MCM7, MED14, MELK, MELTF, MGAT5,
MIA3, MICAL3, MICU2, MKI67, MPHOSPH10, MPHOSPH8, MRPL1, MRTFA, MSH6, MUSK, MYO5C, MYO9A, MYOF, NAA15, NAP1L1, NARS2, NCAPD2, NDUFA10, NDUFAF5, NEK7, NFE2L2, NFIB, NIPA1, NOL11, NOM1,
NOP58, NPEPPS, NPLOC4, NPRL3, NQO1, NRG2, NT5C3A, NT5DC1, NT5DC3, NUBP2, NUCB1, NUMA1, NUP160, NXN, ODF2, OLA1, OPHN1, P4HB, PACS1, PALB2, PARD3, PBX1, PCDH9, PCDHB11, PCNX4,
PCSK5, PCSK6, PDK4, PDSS2, PDXK, PFN1, PHACTR4, PHF14, PHF20, PHGDH, PHLPP2, PIGB, PIK3C2A, PIK3CB, PIP5K1A, PITPNA, PLCD3, PLEC, PLEKHA6, PLXNB2, PMS1, PNPLA2, POLR2L, PON2, POTEF,
POU2F1, PPFIBP1, PPM1B, PPP1CA, PPP1CC, PPP2R2A, PPP4R1, PRELID2, PRKD1, PROC, PROCR, PRRC2B, PSEN1, PSMA5, PSMD5, PTCD3, PTEN, PTGES3, PTGS2, PTMA, PTMS, PTPRG, PTPRJ, PTRH2, PYGB,
RAB10, RAB18, RAB2B, RAD9A, RASAL2, RCCD1, REPS1, RFWD3, RHEB, RHOF, RIPK2, RNASE1, RNASEK, RNF149, RNF168, RNF2, RNF216, RNF43, RNGTT, RPAP3, RPL31, RPL32, RPL39, RPL4, RPL6,
RPLP1, RPS17, RPS24, RPS3, RRM2, RTCB, RTN3, RTN4, S100A10, S100A4, S1PR3, SBF1, SCAF8, SCARB1, SCFD2, SEC11A, SENP6, SEPTIN7, SERBP1, SERINC1, SETBP1, SETD2, SEZ6L2, SH3KBP1, SHB,
SIRT3, SLC39A9, SLC3A2, SLC44A1, SLC7A5, SLIT3, SMAD3, SMIM14, SMURF2, SNRPB, SNU13, SOCS4, SOCS5, SPTBN1, SPTY2D1, SRP14, SRP72, SRPK2, SRSF4, SSH2, SSR4, ST3GAL5, ST8SIA4, STAT5B, STIM2,
STIP1, STOM, STRN, STX8, SUPT20H, SUZ12, SYAP1, SYNE2, TAF1B, TANGO6, TAPT1, TBC1D14, TBC1D2B, TDRD3, TEP1, TERF2, TESC, TFRC, THOC2, TKT, TM4SF20, TMBIM6, TMCO1, TMED10, TNFRSF1A,
TNPO3, TNS4, TPM3, TPM4, TPR, TRAIP, TRAPPC8, TRIM28, TRIM37, TSC22D1, TSLIG1, TSR1, TTC19, TTC28, TXN2, TXNRD1, UBA1, UBAP1, UBB, UBE2D2, UBL4A, UBP1, UBTD1, UBXN1, UGDH,
USP22, UTP20, UXS1, VCPIP1, VEZT, VMP1, VPS16, WAC, WBP11, WDR11, WDR27, WDR54, WNK1, WWC1, XRCC5, XRCC6, YWHAE, YY1, ZNF235, ZNF251, ZNF592, ZNF627, ZNF654, ZNF704, ZWILCH

Down-regulated or lower (500):
ABCC3 ABHD3 ABR ABTB3 ACLY ADD1 ADGRG6 AFF1 AGAP1 AGO2 AK1 AKAP12 AKAP13 AKAP9 AKT3 ALCAM ALDH2 AMIGO2 ANAPC5 ANK3 ANKFY1 ANKIB1 ANKRD18A ANKRD26 ANP32E
ANXA4 AOPEP AP1S3 APP APPBP2 ARFGEF2 ARFGEF3 ARHGAP11B ARHGAP26 ARHGAP42 ARHGEF12 ARHGEF28 ARHGEF3 ARID1B ARID2 ARID4B ARL15 ARRB1 ARSD ASH1L ASPH ATF4 ATG10 ATP2A2 ATP2B1
ATP9A ATRN ATRX ATXN2 ATXN3 BABAM2 BAIAP2L1 BAIAP2L2 BBIP1 BCAS3 BIRC6 BLTP2 BMPR1B BRIP1 CA12 CAAP1 CACNA1D CADM2 CALCOCO2 CALD1 CAMK2D CAPN1 CAPN2 CAPZB CATSPERB
CCDC91 CCND1 CCNYL1 CD63 CDC42BPA CDC42BPB CDK12 CDR2 CDS2 CEP170 CEP83 CEP89 CFAP36 CHD1L CHSY1 CLASP1 CLIP2 CNKSR3 CNNM2 CNTN1 CNTNAP3B COA1 COG5 COMMD1 COX4I1
CP CPLANE1 CPLX2 CPNE8 CRTC3 CSDE1 CSTPP1 CTBP2 CTDSPL CTPS2 CTSD CTSL CUL3 CYB5B DAND5 DCAF7 DDHD1 DDX17 DDX46 DENND1A DENND4C DERA DGKD DGKH DIP2B
DKK1 DMXL2 DNAJA1 DNAJC1 DPY19L1 DTD1 DUSP16 DYRK1A E2F3 EEF2 EFR3A EHBP1 EIF4G3 ELK4 ELMO1 EML4 ENAH ENO1 EPB41L1 ERC2 ESYT1 ETFA ETV6 EVA1C EXT1
FAM107B FAM114A1 FANCL FBXO11 FCGBP FGD6 FHIT FILIP1 FKTN FOXP1 FUT8 GATAD2B GBE1 GCC2 GINM1 GLDC GLYR1 GMDS GNG12 GOLGA2 GPATCH8 GPCPD1 GPR39 GPRIN3 GRAMD1A
GRIN2D GRK3 GSK3B GTF2IRD1 HEATR5A HECTD1 HECW1 HGD HIBADH HIP1 HLA-E HMGCS1 HNRNPA3 HNRNPUL1 HS2ST1 HSPA9 IGF2BP2 IGFBP3 IGFBP4 IGSF1 IGSF11 IKBIP ILF2 INVS ITCH
ITPRIPL2 KANSL1 KATNBL1 KDSR KIAA1549 KLHL22 KLHL8 KMT2B KMT5B KPNB1 KRT81 KSR1 KYNU LAMB1 LDHA LDLRAD4 LHFPL2 LIMCH1 LONP2 LPGAT1 LRMDA LRP10 LRRFIP1 MAGED1 MAP3K13
MAP3K14 MAP3K9 MAPK1 MARK3 MDM2 MED27 METTL8 MFSD11 MIB1 MICU1 MIDN MIS18BP1 MKLN1 MLEC MMAB MON2 MPG MPHOSPH9 MRC2 MRPL13 MRPS34 MSRA MTUS1 MUC5AC MUC5B
MYO10 MYO1E NAAA NAMPT NAV1 NCOR1 NDUFS1 NECTIN2 NEDD4 NFAT5 NFIA NINL NIPBL NLK NLN NOL9 NPAS2 NR2C1 NR6A1 NRG1 NSMCE2 NUP210 NUP93 NVL ORC3
OS9 PABPC1 PAFAH1B1 PALS1 PAN3 PAPPA PBX3 PCED1B PCNX2 PDCD4 PDE10A PDE3A PDE3B PDE4B PDE4D PDE7B PDE8A PDIA4 PDLIM5 PHACTR2 PHF21A PI4KA PIBF1 PICALM PKM
PLCB1 PLCE1 PLCXD3 PLEKHH2 PLOD2 PLPP1 PMEPA1 PPARA PPHLN1 PPIP5K2 PPM1H PPP1R9A PPP2R2C PPP4R3A PRKAR2A PRKCA PRKCE PRKCSH PRR11 PTER PTPN12 PTPN3 PTPN4 PTPRF PTPRK
PTPRS PUM1 PUM3 R3HDM1 R3HDM2 RAB14 RAB1A RAB22A RAB3GAP2 RAB6A RACK1 RALGPS2 RB1CC1 RBFOX2 RBFOX3 RBM33 RBM39 RBM47 RCOR1 REV3L RFX3 RFX7 RHOA RIN2 RNF115
RNF19A ROCK2 RPL13A RPL23 RPL3 RPL35 RPL37A RPN1 RPS14 RPS19 RPS2 RPS27A RPS5 RPS6KA3 RPS7 RPTOR RSF1 RTTN SAMD8 SCAF11 SCD SEC22A SEC24D SEMA3C SEPTIN11
SEPTIN6 SEPTIN9 SERINC5 SERPINA2 SH3D19 SHTN1 SINHCAF SIPA1L3 SKIL SLC12A2 SLC22A23 SLC22A3 SLC23A1 SLC25A43 SLC35F5 SLC7A11 SLCO3A1 SLTM SMAD2 SMAD6 SMIM44 SMURF1 SND1 SNRPA SNX25
SORT1 SOS1 SP100 SPATS2L SPIDR SPTLC2 SQSTM1 SRGAP1 SRRM2 SSNA1 ST6GAL2 STAT6 STK24 STK39 STRN3 STT3B SUCLG2 SUCO SUFU SUMF1 SUPT16H SVIL SYCP2L SYNCRIP SYTL2
TAF7 TANC1 TAPBP TASP1 TBC1D8 TBC1D9B TBCD TC2N TCF12 TCF25 TFCP2 TFPI TGFBR2 TGOLN2 THSD4 TIGAR TJP1 TMEM135 TMEM156 TMEM192 TMPRSS4 TMTC2 TNRC6A TOM1L2 TOR1AIP2
TRA2B TRIM24 TSPAN14 TTLL6 TUBGCP5 TUSC3 UBA2 UBC UBE2E2 UBE2L3 UBE3A UBR5 UCHL1 ULK2 UNK URI1 USP15 USP32 USP36 USP47 USP8 UTRN VCAN VEZF1 VPS13A
VPS35 VTI1A WASHC2C WASHC5 WDFY3 WDPCP WDR41 WDR59 WRN WWC2 WWC3 XIAP YAP1 YY1AP1 ZBTB1 ZBTB20 ZBTB38 ZFHX3 ZFP36L2 ZFYVE9 ZKSCAN1 ZNF280D ZNF609 ZNF644 ZSWIM6
